CLK1 knockdown 96h A549
Homo sapiens, Enrichr library L1000 Kinase and GPCR Perturbations

Set type: genes differentially expressed after knockdown, knockout, mutation or overexpression of the named gene
Resource: https://clue.io/

Up-regulated or higher (300):
CACNG3, MTAP, ITGB1, NPEPL1, TEC, CHMP1B, CPN1, ADGRL4, LOC100272216, ZNF552, UBTD1, TMEM238L, FAM174B, BRD1, MUC6, RPGRIP1, ZNF696, PIWIL2, KCNA2, RBMXL2, TRPC7, MADCAM1, DBT, TSHZ2, AKAP1,
ZNF3, TAS2R7, SLC66A3, MAP3K10, TOX4, RPL13, TOB2, DCC, IDUA, AMBP, NCOA2, PIK3C2G, NUDT7, BPESC1, SYT17, CDH8, SCN1B, ZNF132, SLC22A11, DKFZP434C153, GHR, CHRNB4, GADD45GIP1, KCNK13, HCCS,
BTN2A1, PLEKHM1, ATP5PO, WIPI1, CCPG1, HS6ST1, BFAR, SOX2, ISYNA1, RPL27, SLC15A2, SPN, ZNF688, CRYBA1, RPL19, SEC24B, RAB14, TUBB4A, FAABTP, RARA, PI15, TBX6, CNNM1, ATP10A, AOPEP,
TAS2R8, SCAPER, CTAGE11P, LOC145678, MASP2, PCDHA2, IL5RA, ETAA1, DRICH1, AGRP, HYI, METTL22, EPHA5, MIEF1, ZFAND3, BTG4, CDC14A, VIPAS39, PRO2012, GABRB1, MGC2752, MPG, TPT1, SFXN3, DAXX,
MAP2K5, SNTG2, HIPK2, CYSLTR1, BTBD8, BCO1, CCDC88C, KRT32, LRRC40, GADD45A, TAF1B, TMA16, C22orf46P, MEG3, RIPK1, FAM186A, HEATR6, CSH1, PAK6, ZNF268, RTL8C, EDN1, TRIP6, NTRK1, TBC1D8B,
MZF1, SIRPB1, TRIM26, NFRKB, SLC10A2, KIAA0408, PPIAL4A, CDC42EP3, KAZN, GRIN2D, RIMS2, MTHFD2L, CA5A, FOXD3, RAB40AL, SDC2, ZNF277, ZNF668, AKAP5, DBF4B, OGFOD3, TEP1, CFAP70, JHY, ZFHX4,
METTL1, MATR3, MUSK, SGSM2, TARS2, VPS33A, GNL3LP1, NUDT11, MAU2, BAHD1, MTOR, RPL7, NDST3, MYEF2, PCDHA5, EXOC7, RFC1, FBXL18, SYF2, FRS2, IFNA5, SETDB1, PHF20, RRN3P1, THPO,
CYP3A4, VPS9D1, LUZP1, OR7E87P, CYP4F11, F2RL2, GRIP1, GC, STARD8, IZUMO4, ANKRD36BP2, DOP1A, FER, ZNF770, POLDIP2, IREB2, GRK4, PTCH2, DNAJC17, MRS2, DSTN, PCDHGA8, VEZT, FBXO42, CNTN5,
CSH2, CD63, DOC2A, DMP1, EEF2KMT, GTF2B, ECSIT, ITIH3, SMIM8, JCAD, MBTD1, ADCY9, CSNK1D, FGA, CHD7, ZIC4, DDIT3, IFNGR2, RPL37, SERPINB8, SLC38A10, CBR3, PSG11, TUBG2, NABP1,
FOXF1, ZNF480, TMOD2, LOC441204, LCOR, FAM222B, NBR2, KHNYN, ZNF778, RPL8, RPS3A, PSG1, AVPR1B, PRPF6, SSH3, RNF2, PNRC1, UBR5, RARS2, GOLGB1, MYO5A, RAP2B, LIN37, NR3C1, FABP2,
PIP, ETFDH, MMP27, ZNF695, MYRIP, TEX12, TTC12, ABCC6, TRANK1, CYRIB, C3orf36, ZNF667, ASMTL-AS1, FARS2, DCTPP1, ZBTB43, RTCA, ULK1, SYN2, SMAD5-AS1, ZNF205-AS1, RNF31, CSF3R, RAF1, THYN1,
LILRP2, FAM13C, CHD9, LEP, TTLL1, BRSK2, GPATCH8, USP53, RBM22, POU1F1, LOC100287483, PTTG2, ZNF287, TTTY2, ZNF362, CPVL, CCDC181, PHAF1, L3MBTL1, URGCP, COQ8B, AFAP1, FAM106A, RAD50, LOC100130741

Down-regulated or lower (300):
PDPR, EXTL3, PAQR5, EBP, B4GALT2, SFMBT1, FOXM1, PPOX, CCNB1, EXT1, RAC3, PNMA2, GNB1L, SUV39H2, MATCAP2, COX4I1, MNMIP1, TMEM109, WDHD1, AARS1, LRRFIP2, NCAPH, CTSV, HMGB1, HCFC1,
SMPD1, LHX5, PIGC, INPP5E, DSG2, SLC35C1, ABO, RAD54B, CD82, CLCN5, CLN5, ZNF35, MTF1, FLNB, ERN2, SF3B3, CPD, CHAF1A, CDC25A, IGHG1, CATSPERZ, DIO3, RCE1, ZDHHC6, MBTPS2,
PFN1, TNPO1, OGDH, STX3, MRPS7, ITGAE, LEFTY2, POLQ, WDCP, SLCO1A2, GPR107, FANCC, SLC2A1, FBXO21, ZNF174, BIRC5, EXOG, MRPS12, MIA, FBXO40, PPP2R3A, TLX1, CNTN6, CACNA1B, INPPL1,
STAMBPL1, ZNF821, DOCK1, EXO1, RFC5, RFPL3S, HRH1, LOC254896, SIKE1, BUB1, KIFC3, ZFP37, KDM5C, PTGER3, MDM4, LRRK1, CCNO, API5, STXBP3, PSME4, MCRS1, PRR16, ARHGAP11A, SAYSD1, ELAVL3,
EEF1AKMT2, NCLN, MLEC, MRM1, MTNR1B, KIF1C, TRAT1, CMC2, GALK2, AP3M2, TIMM10, HSPA1L, PSMD7, FCHSD2, CNPY4, DCK, CLCNKB, ZNF141, CDKN2B, CYLD, SCEL, SLC4A7, GPER1, FOS, CTNS,
RRAGC, PIDD1, HAUS5, ZNF221, ZBTB14, NDUFA3, INPP5B, CDHR2, NUP160, CYP24A1, NKX2-5, LMTK2, CSK, SH2B1, TOLLIP, ZNF574, BBS7, F2RL3, MTHFR, E2F1, RAB7A, MIS18A, LINC01711, TLCD3A, SEPTIN10,
AASS, TEAD4, H4C1, GLB1L2, MGAT5, CFAP20, ADAM2, PDE11A, TMEM41B, TNFRSF10D, PLK1, COX6B1, CIC, DNAJB12, MYL10, GLG1, ADM2, THADA, RIPOR1, YBX3, COPS7B, PKN1, JPH2, CTDP1, TRAF2,
GIT1, AKAP8, DCAF17, ACADS, RRM1, LOC646934, SMAD9, OGFOD2, ZNF507, GP6, KCNH4, SLC37A1, HS3ST3B1, SFT2D2, UBE2E3, WDR45, SLC12A4, ARMC6, MIA2, CD28, WDR4, KCNC2, RASSF7, PAK4, MCTS1,
ACTR5, C14ORF56, LRFN3, CDKN1C, RECQL5, AOC4P, RPL39, CCNT1, DELEC1, THNSL1, ATAD3A, RRM2, IPO8, UXT, SS18L2, CTSL, CNPY2, PARP11, SLC35B1, HDGF, TTLL3, GOLGA2P5, ADRA1B, KRT36, ORMDL2,
TSR3, PPP2R5D, SLC35F5, IPO7, WIPF1, BARX2, DNMT1, HERC3, B4GALT1, PDCD1, PRDX6, SRPK3, CYP20A1, FBRS, GFM1, ADAM19, PHB2, FTSJ1, CLCN1, TMED9, LOC400084, TMEM126B, SEPTIN11, RRP7A, RNF141,
ASAP1-IT1, TNFRSF1A, GPR135, UBE2M, IKZF4, C10orf95, KAT6A, FZR1, WAS, PTPRC, KIF24, CSNK1G2, SP2, MAPKAPK2, RASSF8, GRTP1, CBLB, OR7E47P, PARVB, RAD51D, IGHV5-78, RMND5A, GCGR, BRD4, TACC1,
CD70, LIG3, MNAT1, CYP2B7P, CHRNE, AGMAT, NAGLU, POLG, GNAS, SPHK2, ZBTB32, CABP5, RGS3, ANTXR1, PUF60, TMEM80, CTAG2, BCAS4, COA1, LTBP2, HSPA6, SLC39A1, CYLC1, CCDC28B, TBC1D29P
